Set: Timed Collapse Overcome Chemoresistance GSE139159 1
Species: Mus musculus
Database: Enrichr library RNAseq Automatic GEO Signatures Mouse
Study: GSE139159
Set type: genes differentially expressed between conditions of a GEO RNA-seq study

Up-regulated or higher (250):
Maf, Il1rn, Lpl, Abhd11, Brms1, St14, Pla2g12a, Lipg, Cpne8, Epha2, Msto1, Plin3, Lsg1, Gtf2h1, Cish, Gpatch4, Ada, Gask1b, Marcksl1, Psmd3, Nsmaf, Mapk13, Cars1, Hmga1, Bcl3,
C1qc, C5ar1, Ak2, Pltp, Srm, Lcn2, C1qb, Rtp4, Piga, Dcxr, Fcgrt, Asap1, Atp6v0d2, Gjb3, Slco2b1, Pgrmc1, Rars1, Cpt1a, Mafb, Sdc3, Zmat3, Bbln, Lacc1, Dync2i2, Ms4a3,
Glipr2, Mtus2, Chchd4, Gas6, Stfa2l1, Mrc1, Folr2, Jak3, Ptp4a3, Tmem37, Tlr4, Aen, Slc19a2, Cyp2a5, Psmd1, Tbrg4, Gtse1, Ckb, Chil3, Rasa2, Nol12, Cd5l, GM20390, Ccnd3, Scamp5,
Mrps18b, Galnt3, Ifitm1, Rrp36, Fcgr1, Ccl6, Fth1, Eno1, Hmox1, Dus1l, Rhoq, Nfatc2, Acp5, Ldha, Mybl2, Acacb, Gba1, Eif2d, D630023F18Rik, Slc9b2, Clec4n, Ddx56, C1qa, Grwd1, Csf2rb,
Carhsp1, Stfa3, Abca1, Igfbp4, Ccl9, Mettl27, G6pdx, Cdc34, Dglucy, Cstdc4, Egfl7, Shq1, Ssbp2, Atp1b3, Kank2, Trem2, Csta2, Nme1, Lratd2, Mgmt, Arl6ip4, Slc7a2, Plscr1, Fam20c, Ms4a6d,
Ino80e, Stfa1, Ifitm2, Tbkbp1, Ptpn12, Hcls1, Fbxl5, Ecsit, Gpr137b, Rcc1, Apoe, Selenop, Nucleolin, Tomm40, Lgmn, Fen1, Tbrg1, Slc37a2, Dusp9, Actn1, Atp5mc1, Ppan, Gnl3, Wdr43, Dmkn,
Anxa1, Ccng1, Kank3, Gas2l1, Cgnl1, Tlr2, Axl, Ccdc122, Psrc1, Lmna, Mmp9, Fbp1, Vim, Bank1, Batf, Dcstamp, Slc7a5, Mmp14, Lrrc59, Hspa9, Afdn, Ces2g, Mif, Pdgfrl, Hfe,
Ap1s1, Thyn1, Spint2, BC100530, Whr1, IL1F9, Cxcl16, Cd38, Smoc1, Mybbp1a, Gstm2, Vamp5, Relt, H2ac23, Get4, Akap1, Ccnd2, Mtap, Il1r2, Gne, Il1rl2, Prom1, Icam1, Gusb, Nedd4,
Pim1, Nek6, Pglyrp1, Ephx1, Ppa1, Arhgdia, Ftsj3, Tubb4b, Tuba1c, Adrm1, Olfml2b, Ccl8, Stfa2, Wfdc17, Dyrk3, Thop1, Dixdc1, Pitpnm2, Phgdh, Gpr84, Steap4, Lin28b, Bax, Mcm3ap, Txnrd1,
Hspa5, Alox5, Wdr4, Pcdhgc3, Rbfox2, Lilrb4b, Ocstamp, Ctsk, Unc119, Hif3a, Myd88, Retsat, Rrm2, Cdkn1a, Noc4l, Il18rap, Mvp, Ncf4, Acvrl1, Twf1, Ripk3, Golm1, Trp53inp1, Phlda3, Ppp1r14b

Down-regulated or lower (250):
9930111J21Rik2 Abhd2 Acot7 Acox3 Acss1 Adgre1 Adgrg5 Adgrl4 Agrn Agtpbp1 Prg3 Angpt1 Aoah Ap1s2 Ap4m1 Apba1 Arhgap15 Arl4c Arrdc3 Asah1 Atp13a3 Auts2 B2m B3gnt8 BC017643
BC035044 Bcl2 Bltp3b Btg1 C1galt1c1 Camk1 Camk1d Ccdc154 Ccdc170 Ccng2 Cd180 Cd300lb Cd34 Cd44 Cd52 Cd84 Cd93 Cdc25b Cdk19 Cdkn1b Cebpa Cep85l Chdh Chst11 Clec12a
Cnpy3 Col6a3 Cpq Ctdsp2 Ctdsp2-ps Ctse Ctsh Cux1 Cxcr4 Dapk2 Ddx17 Dgka Dgkd Dgkg Dio2 Dnase1l1 Egln3 Elovl7 Esyt1 F10 Fads1 Fam107b Far2 Fdps Fgl2
Fnbp1l Fnip1 Frat2 Fut7 Galnt4 Ganc Gapt Gata2 Gbp3 Gcat Gid4 Glce Glipr1 GM10040 Gm2a GM9864 Gpr141 Gpr183 Gpx3 Grcc10 Gria3 Gstk1 Gstt3 H2-DMa H2-Ob
H2-T23 H2ax H2bc21 Hdc Hexa Hmgcr Hsd17b7 Hsd17b8 Ifi209 Ifnar2 Ikzf3 Il22ra2 Ilk Insig1 Irf5 Irf8 Itga1 Itgb7 Kcng2 Kif1b Kif24 Kit Klhl24 Ldlrad3 Lims1
Lmln Lrrc8c Lst1 Lta4h Ly6c1 Ly6c2 Ly6e Ly6k Ly86 Lyz2 Map3k15 Mcee Hgf Mex3b Mgst1 Mpeg1 Mpnd Ms4a4c Msl2 Myo18b Nab2 Naglu Napsa Narf Nat8l
Ncoa7 Nln Noct Npc2 Nrm Nxpe1-ps Oaf Ogfrl1 Otogl Otud1 Oxct1 P4ha1 Padi2 Pank1 Pank3 Papss2 Paqr5 Pcp4l1 Pde3b Pdgfrb Pecam1 Penk Pgam1 Pik3ip1 Plac8
Plod3 Plxnc1 Pomk Ppfia4 Praf2 Prcp Prkar2b Ptger2 Ptprs Pxylp1 Rab11fip4 Rab3gap1 Rab5b Ramp1 Rdm1 Rftn2 Rgs10 Rgs2 Rassf4 Rmnd5a Rnf144a Rnf167 Rnf43 Rps6ka5 S100a10
Sack1a Sc5d Scnn1a Scpep1 Sell Serinc3 Serpina11 Sh3kbp1 Siglecf Siglecg Slc12a6 Slc16a7 Slc22a3 Slc2a6 Slc38a6 Slc44a2 Lat2 Slpi Smad6 Smim24 Smpdl3a Sowahc Sp100 Sp110 Spns3
Sqle St3gal3 St8sia4 Stag3 Sun2 Tax1bp1 Tbc1d31 Thbd Tiam1 Tifa Tifab Tlr9 Tmem107 Tmem215 Tmem229b Tmt1a Tns4 Tpm4 Txndc16 Vezf1 Wdr31 Xylt1 Zbtb16 Zbtb18 Zfp629
